Organism: Homo sapiens
Source: Enrichr library Drug Perturbations from GEO
Set type: genes differentially expressed after treatment with a drug or compound
Resource: http://www.ncbi.nlm.nih.gov/geo/

Up-regulated or higher (301):
CXCL5, AEBP1, PLEK, CSTA, FERMT2, EVI2B, STAB1, ADIPOQ, SLPI, TNFRSF11B, CCL4, SDC4, MFGE8, CXCL8, IGFBP6, CD79B, H2BC5, ZG16, LPXN, GZMK, WNT5A, CST2, PDPN, POLB, NELFE,
SERPINB2, CTSK, KCNN4, CXCL11, LAMC2, QKI, G0S2, TFPI, PLAU, CD48, S100A2, CFHR1, C7, ADH1B, CCL21, MT1X, NCF4, S100A8, ING1, SFRP1, NEDD4L, COL16A1, SERPINE1, HCLS1, ACTC1,
TACSTD2, ACP5, HCAR3, GAS6, TRIB2, FN1, ISLR, AOC3, LOXL2, IL6, SLC2A3, PCMTD2, IGF1, RAMP1, GLIPR1, BIRC3, PLA2G7, GABBR1, SFXN3, IL1B, IL7R, CFH, CTCF, TAGLN, SVEP1,
SPAG1, SPOP, MAP1A, FCGR1A, CYP1B1, RAMP3, NNMT, NCF2, FBN1, FLRT2, MNDA, CCDC69, GAL, THBS2, ZNF185, FAM216A, TWIST1, GAS1, WIF1, PI3, HOXA5, ZNF337, VWF, MMP13, ARHGEF7,
RARRES2, DMD, PLAAT3, RGL1, PTGFR, SECTM1, CTSE, CHI3L1, MRPS31, IL1RN, COL6A2, VCAM1, CLC, PTGDS, PPP1R16B, FGL2, PECAM1, HOPX, CD27, CHI3L2, CCL2, KRT16, TCL1A, PARVB, AQP9,
TMEM158, NOTCH3, CXCL6, BLZF1, COMP, DEPP1, COX7A1, LY96, ITGA5, MMP1, PLXND1, PHF1, CLEC2B, FAP, LGALS8, ACTG2, TANK, SLC7A1, MDFIC, ARHGAP25, AKR1C1, FCER1G, CCL13, ZNF205, RGS2,
DBN1, WWTR1, MMP11, CD52, MDC1, LAMA4, ITGAX, UBD, CXCL9, LPAR1, CCL3, HCK, LOC145678, REG1B, NR5A2, AKAP12, TAC1, PCOLCE, OSM, MYLK, APOD, NR1D2, LILRB3, MARCO, DES,
MYL6B, PDZRN3, EMP3, LAS1L, FBXL14, PPBP, CALCB, LILRB1, PLN, TNFAIP6, CXCL10, ACKR1, COL11A1, WFS1, POSTN, AQP1, TNFSF9, PTPRC, PRKRIP1, IL24, RHOH, CYP2B6, CSF2RB, C1R, SMARCA1,
CD37, HHLA1, ALOX5AP, CD3D, PMP22, KRT7, LRRC32, MYBL2, OLFML2B, CCR1, CPE, PLTP, CCL11, SCML2, GMFG, GDPD5, ENO2, EFEMP2, BGN, LRP4, BASP1, AHNAK2, DACH1, MMP9, OLR1,
CXCL1, COL15A1, FZD7, SULF1, H2AC18, DMBT1, SP110, KRT6A, CNN1, GCG, CAMTA2, IGFBP4, BCL2A1, CLCN3, PTPN22, ANGPTL2, TNFAIP3, TNFAIP2, CSRP2, CR2, MFAP3L, COL7A1, SCHIP1, AOX1, TDO2,
CST7, F13A1, BMERB1, IL11, MMP7, HLA-DOB, MLLT11, COL9A3, TMEM47, PDLIM3, PLXNC1, ICAM1, PTGS2, MICB, SRGAP2, CCL18, HTRA1, CDK14, RPS4Y1, IDO1, P2RX5, NPTX2, CXCL12, RRAD, BMP7,
BAMBI, ACSL1, MEIS1, MRC2, DDAH2, CUL4A, DYRK3, KCNA3, TPTEP1, ITGA7, S100A9, PDE4B, DDX3Y, MMP3, ADAM8, CLU, CADM1, TNNC2, FYB1, MS4A1, FABP4, RAPGEF4, DPYD, SELE, CPA3,
IL1R1

Down-regulated or lower (299):
AREG MAGEA3 DMTN FGFR3 UGT8 LARS2 EIF2S3 YBX1 SPINK4 NASP GLCE HYAL1 STK38 DGAT1 AGPAT2 PROM1 SOX9 HBA1 GLB1 PARM1 NEAT1 MYH11 CDS1 PGAP2 SCGB2A1
CTNNA2 SRI MEP1A PCP4 SLC22A5 SEMA5A ATP8B1 EIF2A UGT2B17 PRKACB CBLIF CCNE1 F2RL1 RNASE4 HSD17B2 CLDN8 SLC35A3 CRYM USH1C P2RX4 ADGRG2 AQP3 ANPEP DNAJB1 ATF3
CPS1 BTBD3 IRS1 PCCA GUCA2A IFIT3 NR3C2 NFYC SLC4A4 RSAD2 UROD NMU PTPRD OAS2 NR4A2 CHP2 MMACHC NAT1 SERPINA1 ID1 LZTS3 ATP12A ABCC6P2 CFD HMGCS1
TCN1 NEDD9 FUCA1 LGALS2 ANG GNA11 GAGE13 DPH2 PRSS8 HPN NOX1 PITPNB ADH1A AZGP1 ENPP1 CA12 KCNS3 PABPC4 HBEGF SLC27A2 MALL DDX17 CADPS ENC1 HADH
DEFA5 SI CCN6 TLE2 ATP10B SLC13A3 UGT2B7 NNAT SIK1 OVOL2 HOXB13 SOSTDC1 MAGEA1 REG3A TRIM15 KIF2C CD200 THBS4 IFIT1 TBC1D9 CHRNA7 QPRT TP53I3 FXYD3 HSPA1B
SRPX2 KRT20 CDX1 CXADR MAN2A1 LSR CA4 NRAS CD151 RPS6KA3 EBNA1BP2 PTP4A3 PIGR ABHD14A NINL TSPAN1 HBB CLDN3 TEX261 TMED7 GMDS KDELR3 TSPOAP1 NR1I2 DIO3
SDS BCAT2 AGT SEMA6A UGT2B15 GPD1L PPARG SPINK1 TRIB1 CES1 PSPHP1 CEACAM7 PSPH GSTZ1 WEE1 PUDP FOSB GDF15 PCCB CHN2 MST1L SPINK5 PIGF ABCC3 SMPDL3A
ACOT13 GSR CA2 DSC2 PFN2 HTATIP2 GZMA ALDOB TYRO3 AQP8 IL1R2 SUCLG2 GZMB BCL10 HSPA2 IGF2BP3 FOS XIST DEFA6 HIRA KLK10 NFE2L3 PLCB1 SLC26A2 GGTLC1
KIF13B B4GALT2 AKR1B10 CTSZ SH3YL1 INS-IGF2 HK2 MAPK13 PCSK1 CCDC6 PADI2 FABP1 PTGER4 DDC LRBA MAGEA5P TFF2 DUSP1 GUSBP3 CCNG1 GAGE12C DSG2 SLC5A6 HLA-DQB1 LOC100506699
EXPH5 SELENBP1 KLF4 AP1S1 STBD1 CCL19 EIF4E SLC25A1 UGT1A10 MAGEA12 PANK3 CCL15 EPHB3 ANXA13 LGALS4 HMGCS2 ADGRG6 DUSP4 TFF1 BUB1B ACO2 NTS DDTL TFRC IFI44L
SLC12A2 AGPS LRPAP1 AGR2 SYNE2 PTPRO TAP2 HMGCR KLK11 SGK1 PRSS2 GFPT1 MACIR ALDH1A1 MSLN CLCA1 KIF5C MUC5B MEP1B SLC26A3 LCN2 FGFBP1 NR1H4 SAA1 MUC2
PPIH NKX2-1 MAOA AVL9 FPGT NAAA FCGBP CKMT2 KLK1 BCAS1 HPGD IFI6 PCK1 ATP1B1 ARL1 C1QTNF3 ADH1C TST LY6G6D OAS1 ID2B SATB2 FMO5 BTNL3

Gene set: Colorectal Adenocarcinoma DB00482 human GSE11237 sample 2458
Study: GSE11237
